Perturbed factor: ZNF25 (DataSet_01_319)
Species: Homo sapiens
Database: KnockTF
Method: differential expression after knockdown or knockout of a transcription factor or cofactor; direction is not given

Most changed genes, in the source's order (500):
MMP1, RANBP3L, LGR5, OMD, IL33R, FMO6P, MXRA5, SUSD2, KYNU, CXCL10, OLFML2B, IBSP, MIR222, IL18R1, STC1, ELN, ACAN, HSD17B2, PRL, SMOC1, HAS1, MT1F, GDPD1, FMO3, SESN3,
GDF15, PLIN2, ERN1, TSPAN2, EVI2B, IL18, LEP, FPR1, MGP, USP53, IRAG1, KLHDC7B, HSD11B1, IL33, FMO2, ULBP1, FRZB, CXCL5, TLR2, JAG1, DDIT3, TMT1A, CFH, VCAM1, FMO4,
ANO3, EPHA3, OLFML3, STEAP4, PTGER4, TAGLN, LUZP2, SORT1, DMGDH, NPR3, LMOD1, PDGFD, MIR100, EVI2A, ANGPTL5, HHIP, PTGES, C3, MIR3189, MMP12, OLR1, CCL2, MYOZ2, UNC5B, FIBIN,
CHSY3, CH25H, SIRT1, HAPLN3, MT1X, AREG, NAMPT, EPHA5, CCL20, STMN2, IGFBP5, DCLK1, TMEM130, TOP1P1, RMND5A, DYRK3, CTHRC1, TMEM38B, LPXN, SYNPO2, FNBP1L, KIT, CTH, FRY, IL20RB,
TMEM128, VPS54, TMEM100, ASPN, PROS1, C1orf198, TFPI2, FNDC1, PPIL6, RFTN2, INSIG2, TCF21, CCN4, EDN1, OXTR, HSPA4L, ADAM12, FBXO32, FOXQ1, LUM, RND3, MT1M, LIAS, ANKRD36BP1, ZBTB2,
OTUD1, ATL2, IL7R, PRUNE2, HSPBAP1, FBXO7, SNX9, NRAS, IFRD1, HAX1, RIMS1, ARRDC4, NID2, CIAPIN1, AVPI1, RSPO1, ANGPTL4, MME, VCAN, UPP1, OLAH, DHRS3, RXFP1, ANGPT1, ATF3,
QPRT, CSTA, CX3CL1, PTTG1, JAK2, MIR34A, NGF, ACER2, ZNF608, PNP, MFAP5, PID1, PODN, TRIB3, CXCL6, NUFIP1, TMEM119, AXIN2, SMOX, CFD, CLDN1, SDC2, RNF150, CSF2, NEGR1,
FAT4, HMCN1, LBP, MIR2909, TIMELESS, PRNP, TIGD2, CHMP1B, TBX15, SULF2, DHCR24, ANGPTL1, CALU, TXNIP, RAD51C, CADM3, SLIT3, DLEU2L, PRMT3, CCNA2, FGF10, CD14, SRXN1, PTRH2, CFB,
FBN1, PSTPIP2, C6, MAP3K8, RECK, STRADB, PAQR5, STAT4, CLIP3, CDK15, SLFN5, ARHGEF2, SCARNA3, EPHB6, TOMM34, ENPP2, EMILIN1, BCHE, FBLN5, MTX3, ZNF768, POLR2D, TMEM45A, PLAC8L1, ENC1,
SGIP1, NET1, IARS1, MRPS30, DAAM2, LSAMP, BST1, GGT5, FBN2, MFAP4, TULP4, LOC730102, FERMT1, MMP19, LTBP2, DUSP3, CCL13, AVL9, DIRC1, SGPP1, PODNL1, DEPP1, VIT, FMOD, ANKRD29,
ODC1, FOXF2, NOP16, CCDC15, CPM, DCN, DDAH1, AIMP2, RRP12, DAAM1, GAS1, PCDH18, PTPDC1, TBPL1, KLHL5, M6PR, TES, DPT, DDIT4, UBE4A, MYO1D, ISLR, CCL7, SCARNA11, PDLIM7,
CCN2, EDIL3, PLS3, MIR143, CCNE2, ACSL1, GRAMD2B, KICS2, TP53INP2, VEGFA, CCNF, IKZF2, TP53I11, TEX2, LPCAT2, NSMAF, LPAR6, QSER1, MYLIP, FKBP5, PTGIS, RIPK3, PTCD2, COMP, SESN2,
CALD1, C8orf34, BCL6, ABTB2, RNF182, WDR35, BMP2, POM121L8P, FLRT2, CD109, TNS1, FILIP1L, PLS1, GHR, RRN3P1, C6orf132, HSPG2, RYR2, CABLES1, TP53INP1, GGTLC2, EXOSC5, CIDEC, HJURP, EDNRA,
TNS3, PM20D2, RUNX2, RCAN2, SFRP2, GSN, SGPL1, TGFB1I1, STK38L, CEP120, PAPSS2, MAMDC2, FBLN1, RHOB, RMND1, ABHD3, SSBP3, TMEM65, ZC3H8, TM6SF1, ACAT1, UBQLN4, HSPA2, EEA1, SETBP1,
STAMBPL1, C4B, NOP2, PTN, MIR635, RRAGD, ENTPD1, MEG3, NOB1, PRKD1, GPX7, CRISPLD1, KCTD16, WASL, DENND5B, TMEM161B, ISM1, RCAN3, PRR15, ZNF117, LCE5A, GLS, HIVEP2, MAOA, GDAP1,
EYA1, HS3ST3A1, CRISPLD2, STX12, KDM6B, PARD3B, LRRK1, PNPLA3, RPL23AP32, ATMIN, METAP2, PATL1, PTGFR, MC4R, ZNF613, IL36R, PPIC, SERF2, CNTNAP1, RALGPS2, PDLIM5, MIR1206, CCDC80, CAVIN1, ZNF33B,
C4A, POGLUT3, NFE2L3, EGR1, ASF1A, RPL13P5, GAS5, MFGE8, DBF4, AAK1, FBXO36, SSBP2, LOC285074, GDNF, RPF2, PLXDC1, MAP4K4, MORN4, FBXL2, AATF, HOXA2, HAS2, USP31, MOSMO, VAC14,
RNF152, MIR29B1, PRTFDC1, TMEM116, PIWIL4, REP15, LOX, DHCR7, HCK, OPN3, CDC25C, RRS1, LMCD1, SQSTM1, TET1, CNN2, RRM2B, HCN1, ELFN1, MRPL50, PGM2L1, TMEM126B, NOL10, TFAP4, SH2D4A,
CFAP263, USP3, CDCA2, MT1G, EXOSC2, GLIPR1, SYTL3, MIR516A1, CHPF, BMERB1, VMO1, DDX31, PELI2, HAPLN1, EREG, CSTB, PLCL1, RGS5, CDNF, PALB2, TBX3, RTN4RL1, TSPAN9, SAMD8, TLN1,
DNAAF9, EDA2R, ZNF146, ZP3, CTCF, MID1, LOC100129034, DCLRE1A, MTFMT, BMPER, BMP2K, ZC3H12B, ARRDC3, KCTD11, TRIP13, WDR76, HFE, ENPP1, FHL1, GALNT2, PNO1, BTRC, LONRF1, CSRP1, MIR3193
